Rocaglamide Converts Eif4A Sequence-Specific GSE70211 1
Homo sapiens, Enrichr library RNAseq Automatic GEO Signatures Human

Study: GSE70211
Set type: genes differentially expressed between conditions of a GEO RNA-seq study

Up-regulated or higher (250):
CEP350, NEO1, CDC6, HCFC1, EGFR, NOL6, JAK1, MEPCE, IGF2BP1, VPS4B, TFIP11, RNGTT, EP400, MYH9, SMC2, MAP1B, KBTBD7, RND3, TRIP12, USP33, PHRF1, MYCBP2, YTHDF3, NNT, TOP2B,
MYC, TSC22D3, MORC2, COPA, MKI67, ADNP, CTNNB1, HSPH1, MTRNR2L10, TLN1, ADAMTS1, KIF4A, PIK3R4, MYO1B, ACTN4, CDCA7L, TANC1, WDFY3, ATP2A2, GTF2I, CTR9, FLT1, STAT3, TBC1D4, ITPR2,
DIDO1, BCOR, DST, ELP1, ALDH18A1, CTPS2, DUSP6, BUB1B, MYOM2, ATG2B, NFRKB, BRD2, TPX2, IPO4, HSPA1B, YTHDC1, FRYL, PALLD, LMNA, CGN, DDX6, MAD1L1, UPF1, XPO1, IDH1,
FOXC1, ACTN1, SLC7A5P2, ECE1, USP9X, LAMA4, FMNL2, UBE4B, ARID4B, EPC1, ETS2, SYNE2, NIPBL, GPC4, KDM4A, TXNIP, S100PBP, SCAF4, MYO1D, CTC-360G5.8, MCM9, EXOC2, HNRNPF, ESPL1, NKRF,
TBX3, LIMA1, APC, WNK1, COL14A1, HNRNPD, FOXO3, EP300, TJP1, HLTF, CHD1, TLE3, SRRM2, CDK12, HK2, AMPD2, ZNF574, FREM2, YTHDF2, ATAD2B, MON2, BAMBI, BRD1, DIAPH2, SREBF1,
TRIB1, NAA15, RBBP6, ARHGEF18, RREB1, CNOT1, DARS1, ARID1A, SPTBN1, POLR2A, OBSL1, RPA1, TJP2, KPNB1, SMARCA5, HERC2, MRE11, CASKIN2, AHNAK, NOTCH1, MACF1, ZNF217, CLTC, AMOT, CDCA2,
VCP, MYO10, ANK2, CHD8, MYBBP1A, MPHOSPH8, PPP6R3, CLSTN1, SLC2A1, DLGAP5, MARCHF7, HES1, LAMC1, TXNDC16, AC010970.2, AHR, SCAF11, CCDC86, POLR3C, PEG10, SPTAN1, PPP1R9A, TELO2, ANK3, LAMB1,
CENPF, CHD4, SETD1A, EIF4G3, KIF11, UTRN, MATR3, RP11-34P1.2, DIAPH1, UTP15, IRS2, AP1G1, SPEN, ROBO1, HUWE1, SLK, HECTD1, DNM2, TCAF1, REPS1, KDM5A, AP1B1, TNC, AHCTF1, SDK2,
COPB1, RPTOR, MTMR6, SVIL, ITPR1, HNRNPC, DARS2, R3HCC1L, PTPN13, CUL5, THADA, DNAJC13, LMO7, SEC24D, BTBD8, PJA2, ZNF627, SLIT2, MAGED2, SOX4, PHF8, FN1, RP11-379K17.9, PCSK5, SEC63,
NRDC, LRBA, RIF1, HBB, ZNF503, SF3A3, ASCC3, ANLN, EIF4G1, DPYSL2, SF1, WDR44, CREBBP, PSMD1, COL5A1, VCAN, CAND1, ZFHX4, LRSAM1, IQGAP2, NONO, BAZ1A, RECQL, MYO1E, SCAF8

Down-regulated or lower (250):
ABC14-864958H18.2, ALG14, ANKRD9, ANTKMT, AP1S1, ARHGDIA, ARL16, ARL5A, ATOX1, ATP5F1D, ATP5F1E, B3GALT6, B4GALT2, BIVM, BMAL2, BOLA2B, BRK1, C15orf61, C19orf12, C19orf53, C22orf39, C2orf68, C5orf63, CAV2, CBS,
CBX7, CCDC74A, CCDC85B, CD99L2, CDK2AP1, CENPB, CH507-9B2.3, CHRAC1, CIAO2B, CKS2, CMTM4, CNIH1, COA1, COX5A, COX7A2, COX8A, DGCR6L, DIPK1B, DLL3, DNPH1, EBPL, EEF1E1-BLOC1S5, EIF4EBP1, ELOB, ELOF1,
EMILIN1, EPOP, ERGIC1, FABP5, FAM174C, FAM219B, FAM50A, FAU, FTH1, FXYD5, FXYD6, GABARAPL2, GADD45GIP1, GCHFR, GNG10, GOLGA2P10, GPR160, GPX1, GTF3A, GUK1, H2AX, H2BC21, H3C13, H4C15, HES4,
HYPK, IFNGR2, INSIG1, ISCU, JDP2, KCTD20, KDELR2, KRTCAP2, KXD1, LAMTOR5, LARP6, LSM7, LY6E, MAP3K13, MAPKAPK3, MCAT, MCUB, METTL26, MICOS10, MIF, MMD, MPC1, MRPL12, MRPL33, MRPL34,
MRPL52, MRPS14, MRPS24, MRPS26, MSANTD3, MT-ATP6, MT-CO1, MT-CO2, MT-CO3, MT-ND3, MTCH2, MTURN, MYCBP, MYORG, MZT2B, NANOS1, NCS1, NDUFA7, NDUFAF8, NDUFB7, NDUFB9, NDUFS6, NDUFS8, NENF, NHERF2,
NHP2, NICOL1, NIPA1, NME3, NME4, NT5M, NTAN1, NUS1P1, NUTF2, ORAI2, OST4, OXLD1, PARD6G, PCBD1, PCSK1N, PDAP1, PDCD2, PDCD6, PEDS1, PIM3, PLA2G12A, PLP2, PODXL2, POLDIP2, POLE4,
POLR2D, POLR2F, POLR2J, POLR2L, POPDC3, PPARG, PPDPF, PPIB, PPIC, PPP1R35, PPP2R2C, PRXL2C, PTMS, PTPMT1, RAB11FIP3, RAB22A, RAB40B, RBX1, RFLNB, RGS10, RNASEK, RNF130, RNF5, RNF7, RP11-140L24.4,
RP11-293I14.2, RP11-298I3.5, RP11-307N16.6, RP11-371E8.4, RP11-466H18.1, RP11-745O10.4, RP13-1032I1.10, RPL10, RPL32, RPL41, RPLP1, RPLP2, RPS12, RPS13, RPS16, RPS2, RPS28, RPS29, RPUSD3, RRAGD, RSAD1, RTL8A, SDC4, SEC61B, SELENOW,
SERF1B, SERF2, SERP1, SFT2D1, SIGMAR1, SIVA1, SLC25A23, SLC25A39, SLC2A4RG, SLX1A, SMIM13, SNU13, SORBS3, SPDYE10, SPRING1, ST3GAL4, STX10, SYNGR2, TBCA, THAP4, TIMM10, TIMM8B, TLE5, TMEFF1, TMEM147,
TMEM160, TMEM203, TMEM250, TMEM256, TMEM258, TOMM22, TRAPPC1, TRAPPC5, TSPAN13, TXN2, UBE2F, UBE2SP2, UBL5, UQCC2, USF2, VAMP3, VCF2, VOPP1, VTI1B, WDR83OS, WSB2, XKR9, ZBTB22, ZNF428, ZNF771
